Set: CPC009 VCAP 24H-5-nonyloxytryptamine-10.0
Species: Homo sapiens
Database: Enrichr library LINCS L1000 Chem Pert
Set type: genes differentially expressed after treatment with a drug or compound
Resource: https://clue.io/

Up-regulated or higher (34):
- CST6 (cystatin E/M)
- CHRNA9 (cholinergic receptor nicotinic alpha 9 subunit)
- ZNF132 (zinc finger protein 132)
- AGPAT2 (1-acylglycerol-3-phosphate O-acyltransferase 2)
- SPPL2B (signal peptide peptidase like 2B)
- APOE (apolipoprotein E)
- ASRGL1 (asparaginase and isoaspartyl peptidase 1)
- ASMT (acetylserotonin O-methyltransferase)
- HPCAL4 (hippocalcin like 4)
- FPR3 (formyl peptide receptor 3)
- ARHGAP35 (Rho GTPase activating protein 35)
- TMEM97 (transmembrane protein 97)
- CDHR1 (cadherin related family member 1)
- NPRL3 (NPR3 like, GATOR1 complex subunit)
- BMP3 (bone morphogenetic protein 3)
- CASP10 (caspase 10)
- CRBN (cereblon)
- ESRP2 (epithelial splicing regulatory protein 2)
- GDI2 (GDP dissociation inhibitor 2)
- ENDOU (endonuclease, poly(U) specific)
- HOXA6 (homeobox A6)
- ALPG (alkaline phosphatase, germ cell)
- NRF1 (nuclear respiratory factor 1)
- PTK2B (protein tyrosine kinase 2 beta)
- CDC14B (cell division cycle 14B)
- DCTN5 (dynactin subunit 5)
- HEMK1 (HemK methyltransferase 1, mitochondrial release factors N(5)-glutamine)
- GLP2R (glucagon like peptide 2 receptor)
- ADH5 (alcohol dehydrogenase 5 (class III), chi polypeptide)
- SQLE (squalene epoxidase)
- BNIP3L (BCL2 interacting protein 3 like)
- FHL2 (four and a half LIM domains 2)
- CDKN2D (cyclin dependent kinase inhibitor 2D)
- DNAJC4 (DnaJ heat shock protein family (Hsp40) member C4)

Down-regulated or lower (17):
- KYAT3 (kynurenine aminotransferase 3)
- APOOL (apolipoprotein O like)
- COX7C (cytochrome c oxidase subunit 7C)
- DCAKD (dephospho-CoA kinase domain containing)
- BCL6 (BCL6 transcription repressor)
- CNOT3 (CCR4-NOT transcription complex subunit 3)
- H2BC8 (H2B clustered histone 8)
- FAM149B1 (family with sequence similarity 149 member B1)
- ZNF862 (zinc finger protein 862)
- C2CD2 (C2 calcium dependent domain containing 2)
- EYA2 (EYA transcriptional coactivator and phosphatase 2)
- CALCRL (calcitonin receptor like receptor)
- ARHGAP11A (Rho GTPase activating protein 11A)
- MTCL1 (microtubule crosslinking factor 1)
- ZNF821 (zinc finger protein 821)
- ACOX1 (acyl-CoA oxidase 1)
- IKBKB (inhibitor of nuclear factor kappa B kinase subunit beta)
